Organism: Homo sapiens
Source: Enrichr library LINCS L1000 Chem Pert Consensus Sigs
Set type: genes differentially expressed after treatment with a drug or compound
Resource: https://maayanlab.cloud/sigcom-lincs/#/Download

Up-regulated or higher (242):
CEP68, PCMTD2, IFITM2, TIPARP, A2M, ORAI3, FAXDC2, PDGFD, TMC5, SLC35D2, HBP1, ADD3, HNMT, CYBA, EIF2S3, IFITM1, GBP2, S100P, ALDH5A1, HSD17B11, NPIPA1, PRKCH, MACF1, FOXO4, DHRS3,
BHLHE41, SUPT3H, JMJD1C, ERAP1, RAB40B, EIF3E, PABPC3, AKAP12, EEF1D, TFF1, R3HDM2, SLC35E2B, XYLT1, C2CD5, ITGB4, SPG11, OXA1L, CD302, EEF2, MLPH, ZC3H4, OPHN1, DMTF1, MARF1, ANXA1,
PLEKHA5, NAP1L1, TARBP1, EIF3D, EIF2D, FXR1, CIRBP, MYOF, MYO5C, OXTR, GOLGA8H, GYPC, ERBB2, PTCH1, MPDZ, TRIOBP, PLSCR4, SAT1, SLC25A6, POLD4, NT5C2, COQ8A, VPS51, AKAP9, AMIGO2,
PNISR, INSR, PDCD4, ACSL5, CXCL12, RPL36, CDK19, KLHDC2, RPS25, TIA1, CLEC11A, APOD, SPRY2, PLPP2, MXI1, KCNN4, EPS8, CRISP3, HAUS4, CCNG2, DAAM1, SPOCK1, TFPI, CAMLG, TRIB1,
RAB13, SYF2, GOLGA8A, MARCKSL1, BTG1, WDTC1, TST, SMAD3, VPS13B, ABLIM1, SOX4, ANKRA2, SH3YL1, CUTA, ABCC3, PGLS, CSGALNACT1, ID4, VPS13C, ATP9A, PLXND1, YBX3, ATP8B1, KRT23, ERGIC3,
TMX4, KCTD3, IGBP1, DEPTOR, RGS5, CTSF, EIF3F, KANK1, CDIPT, MAP2K5, SEMA5A, ZNF160, PIK3IP1, VAT1, CCN2, MUC5B, GSN, IRS2, ABCA8, IMPDH2, WDR13, MUC5AC, HNRNPA1, NPDC1, MANSC1,
PSIP1, GRN, DUSP4, NPIPB3, RSRP1, RPL14, DST, TM4SF4, NPAS2, IGF2BP2, ALDH1A3, MTMR11, ITGB5, EIF4B, ZNF91, LETMD1, TMPRSS4, SPINK1, WDR45, PRAF2, MGLL, CLK4, NBR1, GABRP, LONP2,
KLHL24, FRAT1, EIF3L, SRPX, WEE1, LTA4H, FBXW4, TPP1, LXN, CD55, HIGD2A, TCN1, NT5E, UFC1, ATP5MC2, PNRC1, TXNIP, TRAPPC6A, AREG, EIF3H, ACP6, SERPINB1, CDKN1B, IGF1R, LUC7L3,
CTDSP1, YPEL5, TCF7, PROM1, ZHX2, ABCA1, SLC2A10, PABPC4, ELF3, OFD1, RSL1D1, OGT, CAST, CAPN3, TP53, SORL1, CREBBP, RPS6KA2, PBX1, CDK5RAP3, CALCOCO1, BAZ2B, CEP57, AHNAK, UXT,
ZNF277, NOP53, TM4SF1, SPATA20, CCNG1, TMEM63A, RALGDS, GSTK1, DUSP6, SLC12A2, ERG, PAMR1, IRS1, ZFP36L2, MYC, CAMK2N1, MMP7

Down-regulated or lower (239):
PDXK, FLRT3, PAK1IP1, PSMA4, CCNC, GTF2A2, HAT1, HSPB8, S100A2, CCNA2, PRKAR2B, SELENOT, MAGEA3, POP7, NAMPT, SOCS1, HSPA14, PSMD3, CPB1, CDC6, UQCRFS1, UCHL3, HSPA4L, DLD, PSMD11,
ZWINT, ACACA, MAD2L1, ETF1, ID2, CCT5, AMD1, PGAM1, SLC31A1, SAR1B, UCHL1, HSPH1, MYBL2, SNRNP25, G6PD, CORO1C, AURKAIP1, OIP5, SNX10, RAB5IF, CYCS, TRIP13, GNAI1, RGS2, RANBP1,
HILPDA, CTH, SAMSN1, FEN1, TCEAL9, LRRC59, COPS4, LMO4, SDHAF3, TMEM70, LCP1, MRPL49, MCM10, PIR, NUPR1, MRPL42, SCD, TRIB3, COL11A1, PSMD12, FGL2, P3H2, LGALS2, GBP1, S100A8,
FADS1, PSMD14, MAGEB2, MRPS12, LSS, NDUFA6, ACSL1, LSM1, PDSS1, MLLT11, ODC1, SLC3A2, CD83, PBK, SEC13, INSIG1, GRPEL1, PSMD8, YME1L1, UBE2S, TUBG1, C1QA, MAGEA6, ATF3, AURKA,
PSMA6, HMGCS1, MRPL12, ACAT2, GLRX2, CYB5A, IFI30, GINS2, ILF2, DBF4, CHORDC1, MOB4, SNRPA1, NSDHL, CTSZ, SNRPB, PSMD2, TMX2, CDC25A, FASTKD5, RGS1, GNA11, MSMO1, BNIP3, PNP,
STIP1, DNAJB1, DSE, POLE2, CD86, NAT1, FADS2, ARG2, SPP1, STAM, CKB, HSPD1, SAC3D1, ATG101, TYMS, SUB1, CXCL13, TIGAR, NLRP2, TXNDC9, DDX39A, HSPA6, DDIT4, CCNB1, RFC5,
SERPINH1, BTG3, EMP3, CLGN, TFRC, SEC23A, TUBB2A, KPNA2, PSMC4, CLEC7A, NDUFAF4, CXCL9, GCLM, PELO, SPTSSA, TIMM17A, PEA15, CCND2, IL1RN, SQLE, PDCD10, RIT1, KDELR2, DHRS2, LAPTM4B,
PALLD, CENPU, EIF4A3, CCNE1, PTPN6, DHCR24, TUBA3D, ASNS, PEX3, CXCL10, POP4, SLC7A5, PSMD1, HSPE1, DHCR7, CNN3, HSPA4, PSMB3, TYMP, CXCL11, VBP1, PHGDH, ADM, JMJD6, KCNK3,
DUSP14, CTNNAL1, JPT1, DNTTIP2, DNAJA1, MAGEA12, PLOD2, CKS2, PKM, ME1, CSTA, CDKN3, PGD, CEBPG, ATP6V1B2, TK1, BAG2, RNF6, TUBA4A, GEM, ACOT7, HSPB1, IDH3A, UFD1, PPID,
BIRC5, FABP6, NXN, HIGD1A, IDI1, CCDC86, GCH1, PSAT1, PSPH, POLR3K, SC5D, FASN, G0S2, GINS1

Gene set: PF-04691502
